Organism: Homo sapiens
Source: Enrichr library Sciplex Drug Perturbation Signatures 2025
Set type: genes differentially expressed after treatment with a drug or compound
Resource: https://jaspar.elixir.no/

Up-regulated or higher (497):
ABHD5, ABI1, ABO, ACSM3, ADGRL1, AGO2, AGO4, AHNAK, ALPK1, AMMECR1, ANGPT1, ANKIB1, ANKRD28, ANP32A, ANP32B, APAF1, API5, ARHGAP15, ARID4B, ARL5A, ARL8B, ASAP1, ASH2L, ATAD5, ATF5,
ATF7IP, ATIC, ATL2, ATP11B, ATP1B3, ATP5IF1, ATP5MC2, ATXN2, ATXN7L1, BAZ1B, BCAP29, BCLAF1, BCOR, BLVRB, BPTF, BRI3BP, BRIP1, BSG, BTBD7, C2CD2, CA8, CALR, CALU, CANX, CBFA2T3,
CBX1, CBX3, CCDC88A, CDC25C, CDC42BPA, CENPE, CENPF, CENPI, CENPK, CEP162, CEP192, CEP350, CFDP1, CHCHD3, CHD9, CHORDC1, CLCN3, CLNS1A, CLSPN, CMBL, CMSS1, CNNM2, COG5, COPA, COX4I1,
COX5B, COX6A1, COX7A2, CPED1, CPOX, CPQ, CR1L, CRPPA, CST3, CTSB, CTSD, CUL5, CUX1, DCAF5, DCAF7, DENND4A, DENR, DHCR7, DLC1, DMXL1, DNAH14, DNPEP, DOK7, EEF1A1, EEF2,
EHMT1, EIF2AK1, EIF3A, EIF4G2, ELF2, EPHB4, EPM2AIP1, EPS15, ERC2, ERMAP, ETFA, ETNK1, FAM178B, FANCD2, FASTKD1, FAU, FAXDC2, FBXO11, FBXO42, FER, FKBP5, FLVCR1, FOXP1, FTH1, FTL,
FUS, GABRE, GALK2, GALM, GALNT10, GALNT5, GAN, GFOD2, GINS4, GMPS, GOLGA4, GOLIM4, GOLPH3L, GOSR1, GPBP1L1, GSE1, GYPB, GYPE, H2BC15, HBA1, HBE1, HBG1, HBG2, HBS1L, HBZ,
HDLBP, HELZ, HEPH, HEXB, HIC2, HIP1, HIPK2, HMGA1, HNRNPA1, HNRNPUL1, HOMER2, HP1BP3, HS2ST1, IGF2BP1, IGF2BP3, IGF2R, IKZF1, IL10RB, INTS6L, IPO11, IQGAP2, IST1, ITSN2, IWS1, KCNH2,
KCNN4, KEL, KHSRP, KIAA0319L, KIF20B, KIF5B, KLF3, KLHDC3, KLHL5, KMT2A, KPNA6, LAMA5, LARP4, LARP4B, LIMK2, LMNA, LPIN2, LRBA, LRP12, LTBP4, LYN, LYRM7, MAP2K2, MAPK1, MAPKAPK2,
MARK4, MAVS, MBTD1, MCM4, MCM7, MDK, MED4, MEIOB, MGA, MGST3, MICU1, MICU2, MITF, MKI67, MKLN1, MLH1, MLLT10, MMS22L, MRE11, MRPL13, MTHFD2L, MTHFR, MTR, MTRFR, MUSK,
MYCBP2, MYH10, MYL4, MYO16, N4BP2, NBAS, NBEAL1, NCAM2, NCAPD3, NCAPG, NCOA1, NEK1, NEK7, NFATC2, NFE2L1, NFX1, NIPBL, NLRP1, NOL10, NOP58, NPC1, NR2C2, NSD3, NUCKS1, NUDT3,
NUP160, NUP62, OAZ1, OCIAD1, ORAI2, OSBPL9, OXR1, P3H1, PABPC1, PCDH9, PCM1, PDCD6IP, PDE8A, PDIA4, PDSS2, PDZD8, PGGT1B, PGPEP1, PHB2, PHF20, PHIP, PHKB, PI4KA, PIAS1, PIGU,
PIP5K1C, PIR, PKN1, PKN2, PLA2G12A, PNKD, POLK, POTEF, PPIA, PPP1R16B, PPP1R9B, PPP6R1, PRDM2, PRDX5, PRIM1, PRKAR2A, PRKAR2B, PRKDC, PRKX, PRP4K, PRR11, PRR14L, PSMA1, PTGES2, PTMS,
PTP4A2, QPRT, R3HCC1L, R3HDM1, R3HDM2, RAB2A, RABGAP1L, RACK1, RAD21, RAVER2, RB1, RBL2, RBM20, RBM33, RBM6, RELN, RERE, RESF1, REV3L, RFC3, RHAG, RHBDD1, RHD, RIOK3, RNF11,
RNF115, RNF24, ROBO2, RPL13A, RPL14, RPL15, RPL18, RPL19, RPL23, RPL28, RPL3, RPL32, RPL34, RPL35, RPL37, RPLP0, RPLP1, RPLP2, RPN2, RPS11, RPS12, RPS18, RPS19, RPS2, RPS24,
RPS27, RPS3, RPS5, RPS6, RPS8, RPSA, RREB1, RSF1, RSRP1, RTCA, RUFY2, SAMD8, SAMTOR, SBDS, SBNO1, SCLT1, SDCCAG8, SDHB, SEMA3A, SERBP1, SERPINA2, SESN1, SET, SETD2, SF3B1,
SFSWAP, SFT2D2, SFTPA2, SGMS1, SIK2, SIL1, SIMC1, SKA2, SLC25A21, SLC25A37, SLC39A10, SLC6A8, SMAD3, SMARCC1, SMARCC2, SMCHD1, SMG5, SMG6, SNRPD3, SNX29, SNX9, SON, SPECC1, SPPL3, SPTA1,
SQLE, SRPK1, SRRM1, SRSF11, ST8SIA6, STAG2, STAT5B, STIM1, STMN1, STT3B, SUPT16H, SYAP1, TAF1B, TANK, TAPBP, TBC1D5, TCF20, TENM1, TFB1M, TFPI, TFR2, TFRC, TIMM44, TMBIM6, TMEM135,
TMEM164, TMEM245, TNRC6A, TOP2B, TOR1AIP2, TP53BP2, TPP2, TPR, TPX2, TRIM24, TSEN2, TSPAN14, TTBK2, TUBA1B, TXNIP, TXNRD2, TYW1B, UBAP2, UBB, UBE2D3, UBE2E1, UBE2N, UBE2R2, UBE3C, UBE4B,
UBN2, UGCG, UGGT1, UNC45A, UQCR11, UQCRH, USP14, USP15, USP32, USP49, UVRAG, VAPA, VARS1, VCL, VKORC1L1, VPS13D, VPS29, VPS41, VPS72, VWDE, WAC, WDHD1, WDR20, WDR26, WNT5B,
WRN, XKR3, XPO1, XPO5, YBX1, YDJC, YEATS2, YPEL1, YWHAB, ZBTB38, ZDHHC14, ZFAND6, ZFPM1, ZFPM2, ZFYVE28, ZKSCAN1, ZMYM2, ZMYM4, ZNF407, ZNF611, ZRANB3, ZZZ3

Down-regulated or lower (498):
SPG11, WDR59, EFTUD2, CEP57L1, ANK3, ERCC8, PDIA5, FARSA, NUP205, PPARGC1B, GFOD1, CYRIB, ZC3HAV1, EIPR1, HUWE1, CAP1, EIF4G1, DYRK1A, SSBP2, AKR1A1, PSME4, RAP1B, PLEKHA5, PRKCB, SORBS1,
FBXW7, TGFBR3, SLC20A1, RHBDD2, SLC6A6, RILPL1, UBR5, TFCP2, NMU, NUMB, MARCHF3, TRAPPC10, DNAJC2, GLUL, PRR16, TRAPPC8, TMEM184B, HIRA, KRT8, WARS1, STRN3, ZFAND3, SPOP, STAT3, EPAS1,
UTP4, COPB1, HS3ST3A1, CREB3L2, LAPTM4B, HACE1, DIAPH1, BCL2L1, CAB39, SENP6, MBNL2, MYDGF, MPHOSPH9, USP40, PEX26, PSMB1, DCAF10, ZNF609, XPC, INTS8, FBXL13, ADD3, CRK, CEP85L, AKAP12,
USP6NL, GTF2E2, GABPB1, TAF15, JMJD1C, NPEPPS, SESN2, RCC1L, ITFG2, NFATC3, GFPT1, FOXK2, CFAP161, GRAP2, KNTC1, RAD51B, UBR2, CD2AP, NDC80, NCOA3, KCMF1, HMBOX1, CNST, KLHDC10, CREB1,
SCAF8, NR2F2, GLRX3, HSPA9, CDCP1, SRPK2, UBA2, RANBP9, TBL1XR1, ILRUN, DCHS2, GALNT2, EIF4G3, EIF2B3, LNPK, INSIG1, RHOH, DFFA, MED13L, NCBP1, KIAA0232, MAML2, AGO3, BICD1, ZNF146,
MMAB, VTI1A, ABCA7, TTC27, GPAT3, HSPA5, KDM3B, FXR1, PXMP4, MAN1A2, GTF2H1, SCFD2, PBK, CDK19, SERP1, ELOC, TIAM2, TNPO3, DST, RBM39, CSE1L, TYW1, ADGRB3, P4HA1, MACF1,
DSCAM, KCTD20, ADGRE5, ITGB1BP1, NCALD, SRMS, MTF2, SCN9A, FBXW11, VPS13A, FAM117A, SLC39A11, FNBP1, ZCCHC10, CNKSR3, STON2, DNAJC5, ANTXR2, MYLIP, ARHGAP21, FUT8, STK24, SH2B3, NDUFV1, BCAS3,
TRIM27, TAF1, RARS1, CEP152, CNOT10, CFAP36, PRKCA, SMYD3, CEP170, CUL7, SLC25A13, STXBP5, LYPLA1, ALDH1A2, RORA, TFDP2, PTPRR, RICTOR, GNPDA1, PPP3CA, NCOR1, CASS4, TES, MCM3AP, CTDSPL,
PHAF1, ITGA5, DMD, NFE2L2, FAM222B, TBC1D23, SLC2A3, ARID3B, KMT2E, GRK3, DHX30, XPO6, TASOR2, SAMD4A, CTNNB1, RAB7A, TMEM41B, FDFT1, RIPOR3, UNK, RFWD3, SLF2, ARL15, NT5DC3, AAK1,
VAPB, PSMD14, BAZ2B, CREB5, HPCAL1, CHCHD10, UBN1, PSMD5, SND1, NFAT5, TBC1D22B, GAB2, FLNB, CCNY, PKM, CNTNAP2, SLC20A2, MRPL48, MTHFD1L, MICAL3, PPP6C, TIMP1, PRPF38B, MGAT5, FBXL20,
GOLPH3, XPR1, KDM4B, NLK, GSTCD, TGFB1, SORT1, TET3, ERH, PPARD, SETX, PDXDC1, RBPJ, IQGAP1, TMCC1, PPP6R3, CPEB4, KIF2A, BCAT1, UBAC1, NR6A1, CFAP299, SORCS1, CCAR1, GGT7,
KCTD11, SBF2, SCYL2, HAT1, ARHGAP6, SLC7A11, IMMP2L, PARD3B, STK40, TRIM38, POM121C, GPHRA, DOCK8, PICALM, SAMSN1, FHIT, DNAH8, SACK1A, ANKRD13C, FAM13B, SSH2, CATSPER2, GABRG3, ADGRV1, SUSD1,
FNDC3A, SIRAL2, LONP1, SETD5, MYB, PARD6B, KIF18A, MED13, RBM15, ST6GAL1, KMT2C, NARS2, SF3B2, PUM2, ACACA, CNOT4, PPM1F, TNIK, LCP2, LDLR, SHLD2, SLC29A2, DNAJC11, BIRC6, USP47,
MAP4, RHEB, BHLHE40, SEC13, INTS1, CARD11, ADARB1, GATAD2B, GARRE1, PEX14, ERBIN, TENT2, AKAP8, KIF13A, MSI2, LRRC8B, CFH, ADAMTS14, MCPH1, TMEM273, COASY, SPIDR, CNOT2, NCOA2, DLGAP3,
CTSC, SOS2, AVL9, MYO1D, H4C8, TRAP1, TM9SF3, NRDC, NALF1, SREBF2, CCNL2, BCL6, ZFYVE9, CAMSAP2, NT5C2, SMC6, JARID2, CBFB, KRT18, RPS6KA3, CLIC2, OSBPL8, AIG1, HDAC8, DAPK1,
DCTN4, CLIP2, HECTD1, HIBADH, DNAJC1, CERS6, MAP4K3, SLC30A7, KYAT1, RNF149, NUCB1, HOOK2, GIGYF2, TOX4, TMEM116, RAB11FIP1, IDI1, PXDN, RNF217, GOLM2, NIBAN1, CTBP2, PLIN4, GATAD2A, LRIF1,
RAP1A, DPY19L3, CHKA, CRADD, NF1, TRIM5, VMP1, PRKCSH, PSMD1, PIK3CB, CMIP, SARS2, GLG1, GYS1, HSP90B1, LSG1, SIK3, CTNNA1, FUBP1, CHLSN, MRPS18B, CDIN1, FBXW8, GDA, CLINT1,
YARS1, LRRC61, GOT2, PTPN4, ZBTB20, PPM1E, ACTR2, TFG, PHTF2, ESRRB, PMEPA1, SYNJ1, ANXA2, SPTBN1, SEC11A, RUNX1, FAF1, MBOAT7, P2RX1, N4BP2L2, RTN4, PTPN7, PDLIM5, CCDC91, TBPL1,
FLNA, FGF13, MOB3B, POLR2B, RRAS2, MBNL1, YES1, COA1, CCT3, CFAP20DC, FNDC3B, IGF1, SOS1, MARK3, LUC7L, PTPN2, NMT1, ARHGAP18, TAOK3, ELP6, ADIPOR2, VIM, NDFIP1, B4GALT5, XRCC2,
PTPRA, SCARB1, PTK2B, BACH2, ACTN4, HSPD1, LARS2, SATB2, SLC3A2, IPO7, NUFIP2, KYAT3, SMAP2, NAP1L1, MYO18A, RBMX, NGLY1, IL16, PFDN1, CFLAR, SEMA4B, SCG3, MCFD2

Gene set: K562 NILOTINIB 10NM 24H
